# BRD-A90451247_KU-60019_PC3_24_h_3.33_um

Organism: Homo sapiens
Source: Harmonizome dataset LINCS L1000 CMAP Signatures of Differentially Expressed Genes for Small Molecules
Set type: small molecule perturbation
Association: gene-small molecule associations by differential expression of gene following small molecule perturbation
Measurement: gene expression by L1000 assay

Increased expression (43):
1060P11.3, ACTB, ANXA3, ARG2, CAPG, CCL4, CDH17, CHST2, CNOT4, COCH, CXCL13, E2F2, EPN2, FLNA, GSTP1, HBB, HNRNPH1, IFITM1, IGHM, IL1B, KCNK1, LGALS3, MAFB, MAN2A1, MS4A1,
NEFH, OLFM4, PACSIN3, PTN, SEL1L3, SELENOP, SFN, SIRT3, SLC25A36, SLC26A3, SPOCK1, STK26, TSPYL5, TUBB2A, TUBB2B, TXNIP, YTHDF1, ZFP36L1

Decreased expression (29):
- ADH1B (alcohol dehydrogenase 1B (class I), beta polypeptide)
- BEX1 (brain expressed X-linked 1)
- C3 (complement C3)
- C7 (complement C7)
- CADM1 (cell adhesion molecule 1)
- CCN5 (cellular communication network factor 5)
- CCR2 (C-C motif chemokine receptor 2)
- CFH (complement factor H)
- EMX2 (empty spiracles homeobox 2)
- FABP4 (fatty acid binding protein 4)
- FCER1A (Fc epsilon receptor Ia)
- GPX3 (glutathione peroxidase 3)
- HLA-DQA1 (major histocompatibility complex, class II, DQ alpha 1)
- HLA-DQB1 (major histocompatibility complex, class II, DQ beta 1)
- HPGD (15-hydroxyprostaglandin dehydrogenase)
- ID4 (inhibitor of DNA binding 4)
- LAMB1 (laminin subunit beta 1)
- LGALS3BP (galectin 3 binding protein)
- MX2 (MX dynamin like GTPase 2)
- PDGFRA (platelet derived growth factor receptor alpha)
- PSMB8 (proteasome 20S subunit beta 8)
- PTGIS (prostaglandin I2 synthase)
- S100A8 (S100 calcium binding protein A8)
- S100A9 (S100 calcium binding protein A9)
- SERPINE2 (serpin family E member 2)
- TBC1D8 (TBC1 domain family member 8)
- TFAP2A (transcription factor AP-2 alpha)
- THBS2 (thrombospondin 2)
- TOMM70 (translocase of outer mitochondrial membrane 70)
